CAB39
Homo sapiens, Harmonizome dataset CM4AI KOLF21J CRISPRi Gene Perturbation Atlas

calcium binding protein 39.  (NCBI Entrez Gene Database, 51719)

Set type: gene perturbation
Association: gene-gene perturbation associations by differential expression of gene A following perturbation of gene B
Measurement: gene expression by RNA-seq

Increased expression (229):
FNDC1, SLC16A8, TCAF2, SLCO2B1, GPR37L1, HCRTR2, GABRA4, C6orf58, CLEC4G, ZNF98, SLC22A25, C3orf80, FMO2, CELF6, TNR, PGM5, ZPBP, EXOC1L, FAM240C, LOC124903233, CD28, MUC5B, SPDYE4, RNF39, MGAM2,
MYBPC3, PNMA5, TMEM176A, THEMIS, FCGR1A, VTN, SLC5A7, SELPLG, GPAT2, SPANXB1, AIFM3, SLC22A13, NOTUM, PTGFR, CYP4F12, PRAMEF20, STAP1, PTGER4, MGARP, COPZ2, UBA7, GFI1, FOXJ1, SPACA7, PRL,
GYS2, RPE65, TAL1, CPLX4, SLC39A12, TAS2R19, SLC28A3, SCARA5, LOC124909439, H2BC1, OTOF, C3AR1, YIPF7, SOHLH1, SPRR2A, MAL, SMLR1, SLC2A5, STING1, NIBAN3, LRTM3, PNMA6F, CPNE8-AS1, CFAP97D2, CIBAR2,
IHO1, SPATA46, BNIP5, GK3, MYPN, IMPG2, GOLGA7B, TMEM235, TRIM67, IRF5, TLE6, DMP1, TMEM95, RAB44, LIPJ, AWAT1, TPTE, SLC22A8, HNF1A, PNPLA1, FRK, MTMR11, GTSF1, SAA1, MYOC,
TBX5, TBX20, IER5L, ANKRD63, C2orf66, WFDC9, SERINC4, SLC6A12, NPBWR1, ALDH3B2, TTC9B, CPSF4L, CXCR6, RETNLB, TOPAZ1, PRSS57, LRRC32, KRT3, MRLN, OTC, BTNL8, C11orf91, WNT7A, OR52K1, HSD11B1,
CYTH4, CSF1R, TRIM7, FOXF2, DDI1, GBX2, GOLGA8R, PRH2, B4GALNT1, GSTA2, RAB40AL, PATE4, ZNF33A, CHRNA6, CHIT1, ITGB3, ANKRD53, DMRT1, ITGAD, NTSR2, GHRH, CIB4, PTCRA, FAM81B, CD80,
ASAH2, FGF6, NPR3, RNF223, LRRC38, CLCNKA, KIF19, OR6B1, ITGA8, TAS2R46, ZC2HC1B, PADI1, PSMA8, ARGFX, SGCA, NUTM2D, TECTB, ADGRF5, ACKR1, LCP2, USP17L2, CHRM1, BBS5, MEIS2, DAXX,
PCGF6, TPBG, ATP6AP1, LLGL2, SLC38A2, TDRKH, ZNF93, DNAH2, MPZL1, PRB4, TTC7A, CASZ1, SLC6A16, TRMT2A, EGLN3, TMED4, GMCL1, CLN6, ARL3, LTB, SHE, WDR12, UGT1A8, STIMATE, EZR,
UBAP2, DDX60, CWF19L1, NPAS2, ZNF732, SLC16A4, AP1G1, H2BC11, CSK, FBXO25, DENND4A, ARMH4, DIXDC1, CCDC88C, IFNAR1, OBI1, IBTK, ITGB4, MECOM, RAB3A, NLN, SVOPL, KCNN1, ADCY1, MYO15B,
C1orf210, LRRC2, AFG3L2, SLC27A3

Decreased expression (105):
TCEANC, SUGP2, CRB2, ZDHHC11B, ACP5, FKRP, FOXI3, FGFBP3, IFI16, PPP1R3E, KIF22, INSYN1, TMEM209, HAUS6, ZNF32, EFNA5, PIGS, COX7A1, ABCG5, RLN1, TTLL2, AVPR1B, ODAD1, NUDT18, MUC20,
DEFB131B, TMEM225B, CSAG3, CXCL1, CCDC17, SLC22A16, NHLRC1, PPP1CA, GFRA3, VSTM2A, GPR22, TRIM73, RAMP3, LITAFD, EMP1, INSL6, PCDHGB4, HCRT, SMIM22, KCNK7, TBPL2, LMNTD1, ALLC, FCRLB, AOC2,
GBX1, RAD9B, VPREB3, OXGR1, SHOX2, SGCG, CAMSAP1, KCNJ2, LINGO3, GPHA2, RXFP1, GOLIM4, PTN, MINDY2, FAM229A, CCDC14, SLC50A1, IGFBP3, ZNF70, KDM3A, GPNMB, BPHL, CXCL3, ANKH, AS3MT,
RBM18, MANBA, QSOX2, AKAP3, ACIN1, C1orf216, SBNO1, LRRC59, PIM3, UCK1, ARMC8, ZFPL1, C22orf23, SRA1, LRRC4, JMJD1C, PLK4, ART3, PPP2R5B, DPP3, SPINK2, SDR39U1, WRAP73, IL3RA, UIMC1,
TENT5A, SETX, TXNL1, ZNF213, SLC25A4
